Organism: Rattus norvegicus
Source: Enrichr library DrugMatrix
Set type: genes differentially expressed in rat or human cells and tissues after a compound
Resource: https://ntp.niehs.nih.gov/drugmatrix/

Up-regulated or higher (287):
Acaa1b, Acaa2, Acad8, Acadl, Acta1, Actl6a, Adprs, Auh, Agrn, Akr1a1, Alad, Alb, Aldh3a2, Anapc2, Ankrd13c, Ap2m1, Apcs, Apoa2, Apoc1, Arhgap21, Arl2bp, Armc10, Atad3a, Atg101, Atp5mc2,
Atp5mc3, Atp5pb, Atp5po, Bckdhb, Bola1, Bri3, Bud23, C1h11orf58, C1qbp, C2, Ca3, Calm2, Calm3, Camk1, Carhsp1, Cd14, Cd276, Cd302, Cdc42, Cdc50a, Cdh17, Cebpd, Cfl1, Cib1, Cisd1,
Clp1, Cnp, Cog2, Commd8, Cops4, Cops9, Cox14, Cox5a, Cox7b, Cr1l, Cycs, Cyp2c6, Dalrd3, Ddx42, Dhrs1, Dnpep, Dnttip2, Dpm2, Dsp, Ei24, Eif4e2, Emc10, Epcam, Exosc4, F10,
Fam98a, Fcgrt, Fetub, Fez2, Fibp, Fkbp11, Flna, Gadd45a, Gadd45gip1, Gmfg, Gnb1, Grpel1, Gsta2, Gstm1, Gstp1, Guk1, Havcr1, Hmgn1, Hnrnpm, Hp, Hprt1, Hsbp1, Hspbp1, Hspe1, Iftap,
Immt, Ints14, Ip6k1, Irak1, Isyna1, Itih3, Itm2c, Itpa, Jade1, Jagn1, Jtb, Pnp, Kmt5a, Lcn2, Ldha, Lgals3, Lhpp, LOC302085, Lsm5, Lypla2, Macroh2a1, Map2k5, Med11, Mgat4b, Micos10,
Mpc1, Mpnd, Mrpl16, Mrpl21, Mrpl28, Mrpl53, Mrps12, Mrps30, Mrps7, Mtarc2, Mtmr11, Mxd4, Naxe, Ndufa3, Ndufa5, Ndufaf8, Ndufb10, Ndufb11, Ndufb5, Ndufb7, Ndufb8, Nedd8, Nipsnap1, Nipsnap3a, Nme1,
Nme2, Nme3, Npepl1, Nqo1, Nr0b2, Nrep, Ntmt1, Nudt16l1, Oas1k, Olig1, Osgin1, Ovca2, Pacc1, Palm2akap2, Park7, Pdcd6ip, Pdia3, Pdlim1, Pfdn1, Phb2, Phlda3, Phpt1, Pkdcc, Pkp2, Plpbp,
Plpp2, Pmvk, Pole4, Polr2g, Pon1, Ppa1, Ppp2ca, Prdx2, Prodh2, Psma5, Psma6, Psmb10, Psmb3, Psmc1, Psmc2, Psmc5, Psme1, Psme2, Pts, Pttg1ip, Rab11a, Raly, Rarres2, Rbis, Rbm10,
Rbm3, Rbp1, Rexo2, RGD1561181, RGD1563521, RGD1564906, RGD1565157, Rheb, Rhoc, Rnase4, Rnaset2, Rnf114, Rnls, Rpl23, Rpl32, Rps10, Rps11, Rps15, Rps17, Rps3a, Rps6, S100a16, Sar1b, Sec11a, Selenof,
Selenoh, Serpina10, Serpina3c, Sft2d2, Sh3bgr, Shfl, Slc22a18, Slc31a2, Smim14, Snrpel1, Sod1, Sod2, Spp2, Ssr2, Stap2, Stmn1, Sub1, Sumo3, Swi5, Tagln, Tagln2, Tars1, Tbca, Tbce, Timcc,
Tle5, Tmed9, Tmem134, Tmem223, Tmem254, Tmem256, Tmem50a, Tmem97, Tnfaip1, Tprg1l, Tram1, Trex1, Tsen34, Ttc1, Ttc19, Tuba1b, Uba2, Ube2j2, Ube2r2, Ubl4a, Unc50, Upb1, Uqcrh, Urah, Urod,
Use1, Usp18, Usp5, Vps25, Vps29, Vrk3, Wbp2, Wfdc2, Wsb2, Xylb, Yrdc, Zdhhc16

Down-regulated or lower (313):
Tpp1, Cyp26b1, Usp3, Lrpap1, Glod5, Pah, Pdlim5, G3bp2, Cul3, Kars1, Akr7a3, Srd5a1, Cnn3, Rbbp7, Bnip3l, Hmgcr, Slc2a1, Rhoa, Lamp2, Orm1, Serp1, Cmpk1, Srxn1, Amfr, Mrfap1,
Crot, Clta, Lgals8, Eif5, A2m, Cd63, Ctsc, Glmp, Tspan31, Baat, Itih4, Ywhah, Ctsf, Comt, Tpt1, Cryab, Timm13, Cdv3l1, Paics, Hnrnpa1, Tacr1, Anpep, Anxa5, Ldhal1, Dnase2b,
Adm, Suclg1, Chst10, Vegfa, Itgb1, Akr1b15, Acta2, Anapc11, Eif2d, Pgk1, Cltc, Ugdh, Lamp1, Cp, Ahcy, Atp5f1c, Taldo1, Cxcl9, Bach1, Khk, Grn, Selenop, Adora3, Picalm, Srsf11,
Ibsp, Plk2, Spcs3, Ywhag, Chordc1, Btf3, Nedd4, Eef1g, Ran, Gbe1, Fmo5, Plaa, Apoe, Dusp2, Gclc, Slc2a2, Apoa1, Hcfc1r1, Pdk1, Bsg, Acy1, Inhbe, Perp, Selenbp1, C3,
Atp5f1d, Rpl12, Nptxr, Lurap1l, Minpp1, Anxa2, Ddi2, Hspa5, Net1, Prdx1, Pccb, Col18a1, Magt1, Plod1, Egln1, Dars1, Anp32e, Nlgn2, Myh9, Slpi, Sdcbp, Dhrs3, Ptgr1, C9, Stat3,
Msmo1, Ninj1, Mrps35, Cdh1, Pklr, HSD3B, Pawr, Rpl10, Cd2ap, Kdelr1, Avpr1a, Rab11b, Mgat3, Gdi2, Gsr, Pigr, G0s2, Sdhd, Anp32a, UGT1A6, Smox, Atp6v1a, Abcb11, Tpm4, Rpl6,
Txn1, Hnrnpk, Slc38a2, Mgmt, Fam91a1, Gspt1, Cd1d1, Cdkn1a, Wdr1, Ap3m1, Btg2, Septin2, Ugp2, Tgoln2, Sc5d, Rps20, Clu, Fam162a, Nsdhl, Cacybp, Gclm, Mif, Vps51, Slc16a3, Serpina3n,
C4bpb, Tubb5, Banf1, Psmd4, Slc3a2, Ostf1, Akr1d1, Map2k1, Arhgap8, Ero1a, Rps5, Tsc22d1, Dnajc3, Plbd2, Ybx3, Copz1, Irf2bpl, Gldc, Creg1, Tmem222, Nek9, Alcam, Secisbp2l, Gabarap, Pgrmc1,
Tardbp, Ebpl, Ndrg1, Tmbim6, Rrp7a, Hspa8, P4hb, Ethe1, Cyp2c22, Abhd2, Aifm1, Canx, C17h6orf62-ps1, Slc40a1, Nnt, Cnppd1, Mterf4, Slc4a4, Tcp1, Vdac2, Pelo, Npm1, Enpp3, Sec22b, Prps1,
Psmb4, LOC120102456, Pcsk7, Tubb4b, Hnrnpf, Mrps5, Ergic1, Puf60, Hikeshi, Mgst1, Bag1, Cpn1, Psmd2, Xpo1, Dapk1, Sorbs2, Rnps1, Hspb8, Il1rap, Mag, Litaf, Mfge8, Hadhb, Gnai3, Depp1,
Copg1, Cldnd1, Skap2, Slc39a4, Gfer, Hmox1, Fat1, Kcna2, Fads1, Srsf5, Snw1, Trak2, Slc38a4, Mpp1, Copb2, Atp6ap2, Rab6a, Hmga2, Rps19, Vmp1, Slc48a1, Copa, Dio3, Smad5, Araf,
Med1, Ube2g2, Acsl4, C4bpa, Ppfibp1, Ubqln1, C13h1orf115, Pecr, Sqor, Eef1b2, Popdc2, Pgam1, Slc39a10, Tent2, Cox17, Prelid1, Cept1, Fth1, Pgap6, Lyplal1, Id2, Ccng1, Sert1, Cavin3, Cast,
Plekhb2, Serpina3m, Arl8b, Tmem205, Ppp2cb, Chmp5, Pabir1, Ephx1, Rps7-ps20, Egln3, Fgb, Tmed2, Cnn2

Gene list: Pemoline-833 uM in DMSO-Rat-Primary rat hepatocytes-1d
